Organism: Homo sapiens
Source: Enrichr library LINCS L1000 Chem Pert
Set type: genes differentially expressed after treatment with a drug or compound
Resource: https://clue.io/

Up-regulated or higher (69):
BNC2, DOCK6, TBC1D31, DNAJC4, ANXA2P2, CEP76, CDHR1, DICER1, CCL25, TRMT5, AKR1B1, MBNL2, AMZ2, CRYGC, AASS, CLEC7A, ATP7A, DDX4, ATP6V1E1, PPFIBP2, ESR1, DNAI2, ADRA1A, FBXO9, GABRB3,
SH3BP5, MELK, CPD, SYNGR3, EP300, ENPP1, ARHGAP22, ALDOB, EIF5A, PPIA, GFI1, PHGDH, PTK2B, NCKAP1, SLC5A6, S100A13, CCDC7, BMP2, CAPZA2, ARHGAP19, GAS2, LOXL1, ANXA2P1, KIRREL1, IL17RC,
USP15, NOC2L, KCND3, DRD3, LMX1B, LEPR, LOC100170939, TBC1D1, METTL4, KIF5C, HLTF, PKP3, ECD, AGK, CLN3, HLF, HSP90B1, RPAP1, HEBP1

Down-regulated or lower (58):
- ADAR (adenosine deaminase RNA specific)
- AGPAT4 (1-acylglycerol-3-phosphate O-acyltransferase 4)
- ALDH3B1 (aldehyde dehydrogenase 3 family member B1)
- ANGPT2 (angiopoietin 2)
- ANO1 (anoctamin 1)
- AOX1 (aldehyde oxidase 1)
- APOOL (apolipoprotein O like)
- ASAP3 (ArfGAP with SH3 domain, ankyrin repeat and PH domain 3)
- ASPH (aspartate beta-hydroxylase)
- ATXN10 (ataxin 10)
- ATXN2L (ataxin 2 like)
- BABAM2 (BRISC and BRCA1 A complex member 2)
- BEND5 (BEN domain containing 5)
- C2 (complement C2)
- CACNB1 (calcium voltage-gated channel auxiliary subunit beta 1)
- CACNB2 (calcium voltage-gated channel auxiliary subunit beta 2)
- CALM1 (calmodulin 1)
- CALY (calcyon neuron specific vesicular protein)
- CCDC81 (coiled-coil domain containing 81)
- CCL11 (C-C motif chemokine ligand 11)
- CD164 (CD164 molecule)
- CD8B (CD8 subunit beta)
- CDH2 (cadherin 2)
- CDK6 (cyclin dependent kinase 6)
- CEP68 (centrosomal protein 68)
- CEP85 (centrosomal protein 85)
- CETN3 (centrin 3)
- CHRNG (cholinergic receptor nicotinic gamma subunit)
- CNGB1 (cyclic nucleotide gated channel subunit beta 1)
- COMT (catechol-O-methyltransferase)
- CPSF7 (cleavage and polyadenylation specific factor 7)
- CRYZ (crystallin zeta)
- DDX19A (DEAD-box helicase 19A)
- DGCR6L (DiGeorge syndrome critical region gene 6 like)
- DNPEP (aspartyl aminopeptidase)
- DOCK9 (dedicator of cytokinesis 9)
- DPT (dermatopontin)
- EIF5 (eukaryotic translation initiation factor 5)
- EML3 (EMAP like 3)
- FAM50A (family with sequence similarity 50 member A)
- FAT1 (FAT atypical cadherin 1)
- FCGR2C (Fc gamma receptor IIc (gene/pseudogene))
- GABBR2 (gamma-aminobutyric acid type B receptor subunit 2)
- GTF3C3 (general transcription factor IIIC subunit 3)
- ISL1 (ISL LIM homeobox 1)
- KRTAP9-9 (keratin associated protein 9-9)
- KSR1 (kinase suppressor of ras 1)
- NRSN2 (neurensin 2)
- PCM1 (pericentriolar material 1)
- PLSCR1 (phospholipid scramblase 1)
- PTMA (prothymosin alpha)
- SOX11 (SRY-box transcription factor 11)
- ZNF783 (zinc finger protein 783)
- ZNF79 (zinc finger protein 79)
- ZNHIT2 (zinc finger HIT-type containing 2)
- ZNHIT3 (zinc finger HIT-type containing 3)
- ZNHIT6 (zinc finger HIT-type containing 6)
- ZSCAN12 (zinc finger and SCAN domain containing 12)

Set: CPC009 HEPG2 6H-BRD-K56593336-10.0
